Set: LJP006 A549 24H-GSK-2126458-0.37
Species: Homo sapiens
Database: Enrichr library LINCS L1000 Chem Pert
Set type: genes differentially expressed after treatment with a drug or compound
Resource: https://clue.io/

Up-regulated or higher (137):
- ABCG1 (ATP binding cassette subfamily G member 1)
- AMIGO2 (adhesion molecule with Ig like domain 2)
- ANXA4 (annexin A4)
- APOD (apolipoprotein D)
- ATP9A (ATPase phospholipid transporting 9A)
- BEX3 (brain expressed X-linked 3)
- BTG1 (BTG anti-proliferation factor 1)
- CALCOCO1 (calcium binding and coiled-coil domain 1)
- CAMLG (calcium modulating ligand)
- CCNG1 (cyclin G1)
- CCNG2 (cyclin G2)
- CCNI (cyclin I)
- CCPG1 (cell cycle progression 1)
- CDKN1B (cyclin dependent kinase inhibitor 1B)
- CDKN1C (cyclin dependent kinase inhibitor 1C)
- CIRBP (cold inducible RNA binding protein)
- CITED2 (Cbp/p300 interacting transactivator with ED-rich tail 2)
- CTSK (cathepsin K)
- CTSW (cathepsin W)
- DCN (decorin)
- DHRS3 (dehydrogenase/reductase 3)
- DIAPH2 (diaphanous related formin 2)
- DNAJB2 (DnaJ heat shock protein family (Hsp40) member B2)
- DUSP4 (dual specificity phosphatase 4)
- DUSP6 (dual specificity phosphatase 6)
- EEF1A2 (eukaryotic translation elongation factor 1 alpha 2)
- EGFR (epidermal growth factor receptor)
- EIF4B (eukaryotic translation initiation factor 4B)
- EPAS1 (endothelial PAS domain protein 1)
- ETHE1 (ETHE1 persulfide dioxygenase)
- FAM50A (family with sequence similarity 50 member A)
- FAXDC2 (fatty acid hydroxylase domain containing 2)
- FOSB (FosB proto-oncogene, AP-1 transcription factor subunit)
- FOXN3 (forkhead box N3)
- FOXO4 (forkhead box O4)
- GABARAP (GABA type A receptor-associated protein)
- GALC (galactosylceramidase)
- GCC2 (GRIP and coiled-coil domain containing 2)
- GLG1 (golgi glycoprotein 1)
- GOLGA8A (golgin A8 family member A)
- GOLGA8B (golgin A8 family member B)
- GPR137B (G protein-coupled receptor 137B)
- GRHPR (glyoxylate and hydroxypyruvate reductase)
- GRN (granulin precursor)
- GSTK1 (glutathione S-transferase kappa 1)
- GULP1 (GULP PTB domain containing engulfment adaptor 1)
- HBP1 (HMG-box transcription factor 1)
- HLA-E (major histocompatibility complex, class I, E)
- HMGA1 (high mobility group AT-hook 1)
- HSD17B11 (hydroxysteroid 17-beta dehydrogenase 11)
- IDS (iduronate 2-sulfatase)
- IFI27 (interferon alpha inducible protein 27)
- IFITM1 (interferon induced transmembrane protein 1)
- IGBP1 (immunoglobulin binding protein 1)
- IGFBP7 (insulin like growth factor binding protein 7)
- IRS1 (insulin receptor substrate 1)
- IRS2 (insulin receptor substrate 2)
- ISG15 (ISG15 ubiquitin like modifier)
- ITGB4 (integrin subunit beta 4)
- ITPR3 (inositol 1,4,5-trisphosphate receptor type 3)
- JADE2 (jade family PHD finger 2)
- KDM3A (lysine demethylase 3A)
- KLF9 (KLF transcription factor 9)
- KLHL24 (kelch like family member 24)
- LAMP2 (lysosome associated membrane protein 2)
- LEPR (leptin receptor)
- LETMD1 (LETM1 domain containing 1)
- LGALS8 (galectin 8)
- LTBP3 (latent transforming growth factor beta binding protein 3)
- LXN (latexin)
- MAF (MAF bZIP transcription factor)
- MAFF (MAF bZIP transcription factor F)
- MAOA (monoamine oxidase A)
- MAP2K5 (mitogen-activated protein kinase kinase 5)
- ME3 (malic enzyme 3)
- MET (MET proto-oncogene, receptor tyrosine kinase)
- MGLL (monoglyceride lipase)
- MINDY1 (MINDY lysine 48 deubiquitinase 1)
- MMP7 (matrix metallopeptidase 7)
- MT2A (metallothionein 2A)
- MTMR11 (myotubularin related protein 11)
- NCK1 (NCK adaptor protein 1)
- NNMT (nicotinamide N-methyltransferase)
- NOP53 (NOP53 ribosome biogenesis factor)
- NPIPA1 (nuclear pore complex interacting protein family member A1)
- NT5E (5'-nucleotidase ecto)
- OPHN1 (oligophrenin 1)
- OPTN (optineurin)
- ORAI3 (ORAI calcium release-activated calcium modulator 3)
- PAM (peptidylglycine alpha-amidating monooxygenase)
- PAPSS2 (3'-phosphoadenosine 5'-phosphosulfate synthase 2)
- PDLIM5 (PDZ and LIM domain 5)
- PKD1P1 (polycystin 1, transient receptor potential channel interacting pseudogene 1)
- PLAAT3 (phospholipase A and acyltransferase 3)
- PNRC1 (proline rich nuclear receptor coactivator 1)
- POLR1D (RNA polymerase I and III subunit D)
- PRAF2 (PRA1 domain family member 2)
- PSAP (prosaposin)
- PSD3 (pleckstrin and Sec7 domain containing 3)
- RAP1GAP (RAP1 GTPase activating protein)
- RARRES1 (retinoic acid receptor responder 1)
- RASGRP1 (RAS guanyl releasing protein 1)
- RELB (RELB proto-oncogene, NF-kB subunit)
- RGS10 (regulator of G protein signaling 10)
- RPL28 (ribosomal protein L28)
- RPL36 (ribosomal protein L36)
- RPS6KA2 (ribosomal protein S6 kinase A2)
- SCD5 (stearoyl-CoA desaturase 5)
- SMAD3 (SMAD family member 3)
- SNHG32 (small nucleolar RNA host gene 32)
- SOX4 (SRY-box transcription factor 4)
- STOM (stomatin)
- STX1A (syntaxin 1A)
- SYNE2 (spectrin repeat containing nuclear envelope protein 2)
- TCF25 (TCF25 ribosome quality control complex subunit)
- TCN1 (transcobalamin 1)
- TFPI (tissue factor pathway inhibitor)
- TGFBR2 (transforming growth factor beta receptor 2)
- TGM2 (transglutaminase 2)
- TIMP1 (TIMP metallopeptidase inhibitor 1)
- TIPARP (TCDD inducible poly(ADP-ribose) polymerase)
- TM4SF1 (transmembrane 4 L six family member 1)
- TNFSF10 (TNF superfamily member 10)
- TPM2 (tropomyosin 2)
- TPP1 (tripeptidyl peptidase 1)
- TRIB2 (tribbles pseudokinase 2)
- TSC22D1 (TSC22 domain family member 1)
- TSC22D3 (TSC22 domain family member 3)
- TXNIP (thioredoxin interacting protein)
- UBXN1 (UBX domain protein 1)
- VAT1 (vesicle amine transport 1)
- VDAC1 (voltage dependent anion channel 1)
- WDR13 (WD repeat domain 13)
- WDR45 (WD repeat domain 45)
- YPEL5 (yippee like 5)
- ZBTB16 (zinc finger and BTB domain containing 16)
- ZNF277 (zinc finger protein 277)

Down-regulated or lower (129):
EIF4EBP1, CSE1L, NEK2, GAL, BRCA1, HMGCS1, AURKB, ASNS, TUBG1, RGS2, CCL2, CENPA, PRPS1, CENPN, RFC5, FANCI, CEP55, DHRS2, CDC25A, CDC7, GUCY1A1, CKS1B, SNRNP25, HSPA14, IARS2,
MCM5, DHCR24, NCAPD3, CDK1, PPIF, APOBEC3B, RAD51C, SIVA1, EZH2, KIF20A, GINS1, HMMR, ITGA4, MARS1, TRIP13, PHGDH, SQLE, MCM10, ACOT9, KIF11, RECQL, ATAD2, MYBL2, RFC2, KIAA0485,
CCND3, NUP107, YKT6, H2AX, MCM4, VRK1, AURKA, NCAPH, TFAM, NEMP1, GINS2, CCNA2, HLA-DQB1, CDC20, SDC2, OIP5, ATF3, RNASEH2A, DSCC1, SHCBP1, CYB5A, TK1, GGH, RFC3, LRRC59,
DHFR, CHEK2, ESR1, CENPU, DDX39A, TRIB3, MAD2L1, RFC4, HLA-DQA1, NDC1, CDCA3, TIMELESS, SDF2L1, ZWINT, MCM3, CNN3, TMPO, HAT1, NCAPG, RPA3, CSRP2, KIF18B, NEIL3, MYCBP, NCAPG2,
DTL, PRKCB, FGFR4, SUV39H1, PSPH, NLRP2, EXO1, UBE2C, CDKN3, CDK2, PEG10, SPC25, BIRC5, ASF1B, PBK, CDC6, LMNB1, GBP1, FEN1, IGL, SKP2, RGS1, EMP2, RAD51, BUB1,
PYCR1, RRM2, KPNA2, MCM6
